CPC005 MCF7 6H-geldanamycin-10.0
Homo sapiens, Enrichr library LINCS L1000 Chem Pert

Set type: genes differentially expressed after treatment with a drug or compound
Resource: https://clue.io/

Up-regulated or higher (115):
- ATP11B (ATPase phospholipid transporting 11B (putative))
- EML3 (EMAP like 3)
- KLHL21 (kelch like family member 21)
- HSPH1 (heat shock protein family H (Hsp110) member 1)
- NOL3 (nucleolar protein 3)
- ACP1 (acid phosphatase 1)
- GNB1L (G protein subunit beta 1 like)
- MPC2 (mitochondrial pyruvate carrier 2)
- STIMATE (STIM activating enhancer)
- CENPC (centromere protein C)
- MVB12B (multivesicular body subunit 12B)
- COLGALT2 (collagen beta(1-O)galactosyltransferase 2)
- CCL25 (C-C motif chemokine ligand 25)
- CD40 (CD40 molecule)
- CHST5 (carbohydrate sulfotransferase 5)
- RPA2 (replication protein A2)
- RABL6 (RAB, member RAS oncogene family like 6)
- HECA (HECA ribonucleoprotein granule regulator)
- ZNF132 (zinc finger protein 132)
- ZC3H7B (zinc finger CCCH-type containing 7B)
- CASP1 (caspase 1)
- APOL5 (apolipoprotein L5)
- CEP104 (centrosomal protein 104)
- AMZ2 (archaelysin family metallopeptidase 2)
- ACTN2 (actinin alpha 2)
- DICER1 (dicer 1, ribonuclease III)
- ADH5 (alcohol dehydrogenase 5 (class III), chi polypeptide)
- MAPKAPK5-AS1 (MAPKAPK5 antisense RNA 1)
- ADAM10 (ADAM metallopeptidase domain 10)
- EFNB1 (ephrin B1)
- APOL3 (apolipoprotein L3)
- JUN (Jun proto-oncogene, AP-1 transcription factor subunit)
- CRAT (carnitine O-acetyltransferase)
- PGGHG (protein-glucosylgalactosylhydroxylysine glucosidase)
- ATP2A3 (ATPase sarcoplasmic/endoplasmic reticulum Ca2+ transporting 3)
- IARS1 (isoleucyl-tRNA synthetase 1)
- NREP (neuronal regeneration related protein)
- HTR1D (5-hydroxytryptamine receptor 1D)
- ZNF586 (zinc finger protein 586)
- EPAS1 (endothelial PAS domain protein 1)
- SNX6 (sorting nexin 6)
- GAPDH (glyceraldehyde-3-phosphate dehydrogenase)
- MELK (maternal embryonic leucine zipper kinase)
- CCDC144A (coiled-coil domain containing 144A)
- CBLL1 (Cbl proto-oncogene like 1)
- ADCYAP1 (adenylate cyclase activating polypeptide 1)
- BATF (basic leucine zipper ATF-like transcription factor)
- GNL3L (G protein nucleolar 3 like)
- BTF3P11 (basic transcription factor 3 pseudogene 11)
- BAP1 (BRCA1 associated deubiquitinase 1)
- DSG2 (desmoglein 2)
- BSPRY (B-box and SPRY domain containing)
- FZD1 (frizzled class receptor 1)
- CHN2 (chimerin 2)
- CEP135 (centrosomal protein 135)
- GADD45A (growth arrest and DNA damage inducible alpha)
- H2AC11 (H2A clustered histone 11)
- CFAP410 (cilia and flagella associated protein 410)
- ENTPD1 (ectonucleoside triphosphate diphosphohydrolase 1)
- ATXN7L1 (ataxin 7 like 1)
- CDHR1 (cadherin related family member 1)
- COQ8A (coenzyme Q8A)
- CROCC (ciliary rootlet coiled-coil, rootletin)
- MAN2B1 (mannosidase alpha class 2B member 1)
- VEGFD (vascular endothelial growth factor D)
- SPATA6 (spermatogenesis associated 6)
- CFH (complement factor H)
- PRKAG2 (protein kinase AMP-activated non-catalytic subunit gamma 2)
- RASGRF1 (Ras protein specific guanine nucleotide releasing factor 1)
- SLC52A1 (solute carrier family 52 member 1)
- C1orf56 (chromosome 1 open reading frame 56)
- SPACA9 (sperm acrosome associated 9)
- HBEGF (heparin binding EGF like growth factor)
- AKAP8L (A-kinase anchoring protein 8 like)
- CLOCK (clock circadian regulator)
- PPIG (peptidylprolyl isomerase G)
- GRID2 (glutamate ionotropic receptor delta type subunit 2)
- CREBL2 (cAMP responsive element binding protein like 2)
- HERC6 (HECT and RLD domain containing E3 ubiquitin protein ligase family member 6)
- CYP2J2 (cytochrome P450 family 2 subfamily J member 2)
- NR0B2 (nuclear receptor subfamily 0 group B member 2)
- ATG3 (autophagy related 3)
- ACP2 (acid phosphatase 2, lysosomal)
- DCAF10 (DDB1 and CUL4 associated factor 10)
- ENSA (endosulfine alpha)
- BUB1 (BUB1 mitotic checkpoint serine/threonine kinase)
- IGHM (immunoglobulin heavy constant mu)
- GRTP1 (growth hormone regulated TBC protein 1)
- TMEM39B (transmembrane protein 39B)
- CNTN1 (contactin 1)
- ASRGL1 (asparaginase and isoaspartyl peptidase 1)
- C2CD5 (C2 calcium dependent domain containing 5)
- GYG1 (glycogenin 1)
- BLOC1S1 (biogenesis of lysosomal organelles complex 1 subunit 1)
- RITA1 (RBPJ interacting and tubulin associated 1)
- BLNK (B cell linker)
- HRH3 (histamine receptor H3)
- AURKA (aurora kinase A)
- BCAN (brevican)
- EIF1AX (eukaryotic translation initiation factor 1A X-linked)
- FRS3 (fibroblast growth factor receptor substrate 3)
- LOXL1 (lysyl oxidase like 1)
- PKP3 (plakophilin 3)
- DBNDD1 (dysbindin domain containing 1)
- DHX9 (DExH-box helicase 9)
- SSBP2 (single stranded DNA binding protein 2)
- HSP90B1 (heat shock protein 90 beta family member 1)
- ERLIN1 (ER lipid raft associated 1)
- NOTCH1 (notch receptor 1)
- MAIP1 (matrix AAA peptidase interacting protein 1)
- C5 (complement C5)
- PTK2B (protein tyrosine kinase 2 beta)
- AP2S1 (adaptor related protein complex 2 subunit sigma 1)
- PLS1 (plastin 1)
- ABCE1 (ATP binding cassette subfamily E member 1)

Down-regulated or lower (48):
- ADAMTS7 (ADAM metallopeptidase with thrombospondin type 1 motif 7)
- ALX3 (ALX homeobox 3)
- ARHGAP28 (Rho GTPase activating protein 28)
- ARHGAP35 (Rho GTPase activating protein 35)
- ARID5B (AT-rich interaction domain 5B)
- ATP2B2 (ATPase plasma membrane Ca2+ transporting 2)
- BRD4 (bromodomain containing 4)
- CCDC40 (coiled-coil domain 40 molecular ruler complex subunit)
- CELF1 (CUGBP Elav-like family member 1)
- CHRNA5 (cholinergic receptor nicotinic alpha 5 subunit)
- CMPK1 (cytidine/uridine monophosphate kinase 1)
- CXCR5 (C-X-C motif chemokine receptor 5)
- CYP4A11 (cytochrome P450 family 4 subfamily A member 11)
- DSP (desmoplakin)
- ELK4 (ETS transcription factor ELK4)
- FAM149B1 (family with sequence similarity 149 member B1)
- FDFT1 (farnesyl-diphosphate farnesyltransferase 1)
- HMOX1 (heme oxygenase 1)
- INHBA (inhibin subunit beta A)
- ITCH (itchy E3 ubiquitin protein ligase)
- ITIH4 (inter-alpha-trypsin inhibitor heavy chain 4)
- JADE2 (jade family PHD finger 2)
- LHCGR (luteinizing hormone/choriogonadotropin receptor)
- LINC00588 (long independently transcribed non-coding RNA 588)
- NPAS2 (neuronal PAS domain protein 2)
- POLR1HASP (POLR1H antisense, pseudogene)
- RAC2 (Rac family small GTPase 2)
- SMNDC1 (survival motor neuron domain containing 1)
- TMCO1 (transmembrane and coiled-coil domains 1)
- ZNF148 (zinc finger protein 148)
- ZNF451 (zinc finger protein 451)
- ZNF79 (zinc finger protein 79)
- ZNF821 (zinc finger protein 821)
- ZNF83 (zinc finger protein 83)
- ZNF839 (zinc finger protein 839)
- ZNF84 (zinc finger protein 84)
- ZNF93 (zinc finger protein 93)
- ZNHIT1 (zinc finger HIT-type containing 1)
- ZNHIT2 (zinc finger HIT-type containing 2)
- ZNHIT6 (zinc finger HIT-type containing 6)
- ZNRF4 (zinc and ring finger 4)
- ZP2 (zona pellucida glycoprotein 2)
- ZPBP (zona pellucida binding protein)
- ZRSR2 (zinc finger CCCH-type, RNA binding motif and serine/arginine rich 2)
- ZSCAN12 (zinc finger and SCAN domain containing 12)
- ZSCAN16 (zinc finger and SCAN domain containing 16)
- ZYX (zyxin)
- ZZEF1 (zinc finger ZZ-type and EF-hand domain containing 1)
